# CPC005 VCAP 24H-simvastatin-10.0

Organism: Homo sapiens
Source: Enrichr library LINCS L1000 Chem Pert
Set type: genes differentially expressed after treatment with a drug or compound
Resource: https://clue.io/

Up-regulated or higher (22):
ABL1 ARHGAP28 ATRX CA12 CBFA2T2 CDK2 CFAP45 CHRDL1 CIZ1 CLTA DLGAP1 DNAJC9 DSG2 EP400 GPR12 NAXD NOTCH1 OR10J1 PPP2R5D SORBS3 SPAG7 WSB1

Down-regulated or lower (10):
- RAB31 (RAB31, member RAS oncogene family)
- CNOT4 (CCR4-NOT transcription complex subunit 4)
- DNAH3 (dynein axonemal heavy chain 3)
- ARFGEF1 (ARF guanine nucleotide exchange factor 1)
- NR4A2 (nuclear receptor subfamily 4 group A member 2)
- CHN2 (chimerin 2)
- ZNF862 (zinc finger protein 862)
- GZMH (granzyme H)
- ZNF10 (zinc finger protein 10)
- PHC1 (polyhomeotic homolog 1)
